Organism: Homo sapiens
Source: Harmonizome dataset LINCS L1000 CMAP Signatures of Differentially Expressed Genes for Small Molecules
Set type: small molecule perturbation
Association: gene-small molecule associations by differential expression of gene following small molecule perturbation
Measurement: gene expression by L1000 assay

Increased expression (193):
1060P11.3, AAK1, ABCA1, ABCG1, ABHD2, ABHD4, ACKR3, ADAMDEC1, AFF1, AKAP8L, AKIRIN1, AMIGO2, AOPEP, AQP3, AREG, ATF3, ATP1B1, BASP1, BHLHE41, BIK, BLCAP, BRD2, BTBD1, BTG1, BTG2,
C3orf52, CAPN2, CCN1, CCND2, CD47, CD9, CDC50B, CDKN1A, CEACAM6, CEBPZ, CHMP1B, CKB, CLEC2B, CLGN, CST3, CTSB, CTSS, CTSZ, CXCL13, CXCL8, DDB2, DDR1, DOCK9, DSG3, DST,
DUSP10, DUSP5, DUSP6, EFNB2, EGFR, EGR1, EGR2, ELL2, EMP1, FABP4, FCER1G, FCGBP, FHOD3, FNDC3B, FUCA1, G0S2, GABARAPL1, GOLGA8A, GOLGA8B, GOLGA8H, GPR87, GRN, GSN, GSTM3, HBB,
HBEGF, HDGFL3, HES1, HTATIP2, IDS, IER5, IFI16, IFI27, IGF1R, IGFBP3, IL6R, INPP1, IRF6, IRS2, ISCU, ISG15, ISG20, ITGA6, JAG1, JUNB, KDM6B, KLF4, KLF5, KRT17, KRT5,
KRT6A, KRT7, LAMA3, LAMB3, LAMC2, LIF, LIMCH1, LPXN, LRP10, LTBP3, LUC7L3, MAF, MAFF, MAGEA3, MAGEA6, MAN2B1, MAP7, MAP7D1, MCL1, MEIS1, MFSD1, MICALL1, MIR22HG, MMP12, NCF2,
NEFL, NMRK1, NR4A3, P4HA2, PALLD, PDCD4, PERP, PHF1, PHLDA2, PLAT, PLCB4, PLEK2, PMEPA1, PNMA8A, POPDC3, PSAP, PTHLH, QPCT, RAB4A, RALGDS, RHOF, RIOK3, RPL37A, RPS27L, RRAGD,
S100A11, S100A2, SCGB1A1, SCNN1A, SCPEP1, SDC4, SEL1L3, SELENOP, SERPINB5, SERPINE1, SESN1, SFN, SIK1, SLPI, SMAD3, SNAI2, SOX9, SPINT2, STAT1, STC1, STOM, TBX3, TENT5A, TFF1, TFPI2,
TGM2, THBD, TICAM1, TIGAR, TOB1, TP53I3, TP63, TRIM29, TSKU, TWF2, VNN1, WDR1, WFDC2, XIST, YPEL5, ZBTB43, ZC3H12A, ZMAT3

Decreased expression (195):
CDC6, TMEM97, KDELR2, PRC1, DHCR24, CNN3, LTF, LSM2, ACSL1, IGFBP5, EIF4EBP1, GUCY1A1, TMEM123, ASS1, MAN1A1, SPC25, PSAT1, MCM5, STMN1, COL5A2, MSMO1, MCM4, LSM6, CCNB2, CD99,
CBS, CENPU, SPON1, CHEK2, TNFRSF21, DDX3Y, FGFR2, CEP55, TOP2A, RGS1, SUV39H1, MFAP5, DCXR, NETO2, FBXO21, SORL1, ASPN, NR2F1, CENPF, ASNS, PTP4A1, HMMR, SEPHS1, BEX1, CD36,
TMPO, IDI1, MCM6, MGP, PSMG1, XYLT1, HAT1, TYMS, HMGCS1, SLC2A4RG, PYCR1, MTHFD1, LMNB1, NUSAP1, C6orf62, VCAN, CBX3, ARHGDIA, MRPL12, FASN, ZWINT, RANBP1, ENPP2, CENPA, AGT,
GGCT, GATM, DCK, IGL, SCD, UBE2S, BUB1, PAICS, EBP, MYBL2, EZH2, TK1, COBLL1, CCNA2, CALU, CDC25A, KPNA2, RRM2, EIF1AY, CDC20, COL11A1, KIF11, RNASE4, LSM5, KIF4A,
MAOB, JPT1, TKT, ALPL, DLGAP5, TSPAN7, SPARC, CDK1, PCLAF, GINS2, AURKA, MCM3, CDC45, MCAM, SHMT2, CRABP2, CDCA3, SKP2, RFC3, MAD2L1, GTF3A, SERPINF1, COL1A1, XBP1, SAP30,
PLK1, PLK4, IFRD2, DCN, ETFB, BRCA1, KIF18B, SNX10, NTRK2, KIF15, NEK2, TRIP13, CRYBG1, TUBB2A, FDFT1, YKT6, IMPA2, MCM2, THY1, POLD2, JCHAIN, CLIC4, NME4, SQLE, TRIB3,
DTL, GTSE1, MELK, THBS2, KIF20A, RCC1, BIRC5, RBPMS, ARL6IP1, AK4, SHLD2, DPYSL2, NVL, HMGB2, YWHAE, PSMA2, TPX2, XPOT, ABCE1, DHFR, GLUD1, FOXM1, SLC16A1, VCAM1, TNNT1,
COL1A2, FXYD2, ASPM, PHGDH, UBE2C, FEN1, SFRP1, OLFML3, LBR, CDKN3, IFITM2, NR2F6, MCM10, GINS1, TM9SF3, PIMREG, PBK, METRN, SPP1, USP1

Gene set: BRD-K21680192_mitoxantrone_HEPG2_24_h_1.11_um
